# Crizotinib (hydrochloride)_MIA PaCa-2

Organism: Homo sapiens
Source: Harmonizome dataset Tahoe Therapeutics Tahoe 100M Perturbation Atlas
Set type: drug perturbation
Association: gene-drug perturbation associations by differential expression of gene following drug perturbation
Measurement: gene expression by RNA-seq

Crizotinib (hydrochloride) perturbation in MIA PaCa-2 cell line (Tahoe Therapeutics)

Increased expression (100):
- CANX (calnexin)
- VIM (vimentin)
- HNRNPU (heterogeneous nuclear ribonucleoprotein U)
- PPP1R15A (protein phosphatase 1 regulatory subunit 15A)
- ERRFI1 (ERBB receptor feedback inhibitor 1)
- HNRNPA1 (heterogeneous nuclear ribonucleoprotein A1)
- HSP90AB1 (heat shock protein 90 alpha family class B member 1)
- MYH9 (myosin heavy chain 9)
- KDM3A (lysine demethylase 3A)
- DLG1 (discs large MAGUK scaffold protein 1)
- TMSB4X (thymosin beta 4 X-linked)
- TRIO (trio Rho guanine nucleotide exchange factor)
- NPM1 (nucleophosmin 1)
- APP (amyloid beta precursor protein)
- CALR (calreticulin)
- EIF4G1 (eukaryotic translation initiation factor 4 gamma 1)
- SET (SET nuclear proto-oncogene)
- PABPC1 (poly(A) binding protein cytoplasmic 1)
- EEF2 (eukaryotic translation elongation factor 2)
- KRT18 (keratin 18)
- DST (dystonin)
- SPTAN1 (spectrin alpha, non-erythrocytic 1)
- HSPA5 (heat shock protein family A (Hsp70) member 5)
- DYNC1H1 (dynein cytoplasmic 1 heavy chain 1)
- ZDHHC14 (zDHHC palmitoyltransferase 14)
- CLIP2 (CAP-Gly domain containing linker protein 2)
- DNAJC5 (DnaJ heat shock protein family (Hsp40) member C5)
- MACF1 (microtubule actin crosslinking factor 1)
- ARHGEF2 (Rho/Rac guanine nucleotide exchange factor 2)
- TFRC (transferrin receptor)
- EFNA5 (ephrin A5)
- PTPRF (protein tyrosine phosphatase receptor type F)
- HNRNPH1 (heterogeneous nuclear ribonucleoprotein H1)
- HDGF (heparin binding growth factor)
- FLNA (filamin A)
- HSPA8 (heat shock protein family A (Hsp70) member 8)
- TNS3 (tensin 3)
- PLK2 (polo like kinase 2)
- FMNL2 (formin like 2)
- CEP250 (centrosomal protein 250)
- RASSF8 (Ras association domain family member 8)
- EIF3A (eukaryotic translation initiation factor 3 subunit A)
- MCL1 (MCL1 apoptosis regulator, BCL2 family member)
- WDR43 (WD repeat domain 43)
- APLP2 (amyloid beta precursor like protein 2)
- HDAC9 (histone deacetylase 9)
- ARRDC3 (arrestin domain containing 3)
- VEGFA (vascular endothelial growth factor A)
- SMAD3 (SMAD family member 3)
- BNIP3L (BCL2 interacting protein 3 like)
- KDM4B (lysine demethylase 4B)
- SMG1 (SMG1 nonsense mediated mRNA decay associated PI3K related kinase)
- MYOF (myoferlin)
- NCOR2 (nuclear receptor corepressor 2)
- GNPDA1 (glucosamine-6-phosphate deaminase 1)
- EEF1G (eukaryotic translation elongation factor 1 gamma)
- HNRNPA2B1 (heterogeneous nuclear ribonucleoprotein A2/B1)
- SOD2 (superoxide dismutase 2)
- PLEC (plectin)
- UAP1 (UDP-N-acetylglucosamine pyrophosphorylase 1)
- LRPPRC (leucine rich pentatricopeptide repeat containing)
- EPHA4 (EPH receptor A4)
- CMIP (c-Maf inducing protein)
- ITPR3 (inositol 1,4,5-trisphosphate receptor type 3)
- BRD2 (bromodomain containing 2)
- PTPRJ (protein tyrosine phosphatase receptor type J)
- HOOK2 (hook microtubule tethering protein 2)
- TPM3 (tropomyosin 3)
- RPL3 (ribosomal protein L3)
- RPL4 (ribosomal protein L4)
- DDX3X (DEAD-box helicase 3 X-linked)
- SERINC1 (serine incorporator 1)
- UBR4 (ubiquitin protein ligase E3 component n-recognin 4)
- P4HB (prolyl 4-hydroxylase subunit beta)
- EIF3B (eukaryotic translation initiation factor 3 subunit B)
- ESYT2 (extended synaptotagmin 2)
- SYNCRIP (synaptotagmin binding cytoplasmic RNA interacting protein)
- AARS1 (alanyl-tRNA synthetase 1)
- FNDC3B (fibronectin type III domain containing 3B)
- CRIM1 (cysteine rich transmembrane BMP regulator 1)
- SUPT5H (SPT5 homolog, DSIF elongation factor subunit)
- YEATS2 (YEATS domain containing 2)
- DENND5A (DENN domain containing 5A)
- YME1L1 (YME1 like 1 ATPase)
- PDIA4 (protein disulfide isomerase family A member 4)
- RAD23B (RAD23 nucleotide excision repair protein B)
- PNN (pinin, desmosome associated protein)
- DIP2C (DIP2 acetate--CoA ligase C (putative))
- ZNF146 (zinc finger protein 146)
- UBR5 (ubiquitin protein ligase E3 component n-recognin 5)
- FNBP4 (formin binding protein 4)
- MBNL2 (muscleblind like splicing regulator 2)
- CTBP2 (C-terminal binding protein 2)
- GYS1 (glycogen synthase 1)
- SFPQ (splicing factor proline and glutamine rich)
- ARGLU1 (arginine and glutamate rich 1)
- PPFIA4 (PPFI scaffold protein A4)
- BEGAIN (brain enriched guanylate kinase associated)
- FAM168A (family with sequence similarity 168 member A)
- KIF1B (kinesin family member 1B)

Decreased expression (100):
GAPDH, MT2A, TM4SF1, TMSB10, ACTG1, MT1X, MT1E, RPL35A, FTL, RPS6, LOC112694756, TXNRD1, PSD3, POTEF, GCLM, RPL12, RPS8, TPT1, EGR1, SLC38A2, RPLP1, RPLP0, RPS19, S100A10, KMT2E,
SLC4A7, SRGN, RPS23, RPL5, GPRC5A, TXNIP, HSP90AA1, MAP1LC3B, S100A6, RPLP2, ZFP36L1, HMGA1, ZMYND8, S100A9, PHLDA1, SLC20A1, RPL28, RPL8, RPL34, SMC4, RTN4, TNFRSF6B, NUCKS1, EMP1, RPS15,
SPRY4, PHLDB2, RPL36, ARHGAP5, IGF2BP3, ANKRD12, RPS21, RPL26, ENO1, RPL32, PRDX1, ASAP1, TPI1, FOSL1, RAI1, SCD, RPS29, IFITM1, PTPN12, RPL35, PFN1, RACK1, CD44, SEPTIN7, RPL31,
RPL17-C18orf32, ADGRG6, IMMP2L, RPS13, ANGPTL4, RPS14, RPS5, ITGB1, RPL9, TP63, FBXO11, RPS24, TMEM41B, BPTF, KPNB1, RPS16, ERCC1, USP34, IFI6, CAPZA1, LGALS1, EIF1, ACTR2, CENPF, CBX3
